Organism: Mus musculus
Source: Enrichr library RNAseq Automatic GEO Signatures Mouse
Set type: genes differentially expressed between conditions of a GEO RNA-seq study

Up-regulated or higher (250):
Eif4b, Mib2, Tfdp1, Gys1, Fmnl3, Pim2, Fcer1g, Psrc1, Agpat5, Il6st, Gm6483, Pycard, Kctd12, Aldh18a1, Stum, Ehf, Nudcd1, Cenpb, Gm21092, Scd2, Phf10, Zfp740, Nfe2l1, Tacc1, Ror2,
Sytl3, Taf2, Plk2, Add1, Atp5mc2, Nrp2, Pde4b, Echdc1, Pdk1, Ssr2, Ly6k, Trib3, Bank1, Serpina3g, Derl1, Slc7a3, Trib1, Cd24a, Snap47, Wwtr1, Wnt16, Zhx1, Jmjd1c, Ryr1, Syne4,
Tnfrsf19, Lef1, Spn, Mtbp, Rnf122, Ddit4, Cd70, Map1a, Ermp1, Nrep, Tbc1d31, Pctp, Id2, Yars1, Adam9, Bcl2, Slc3a2, Ppp3ca, Endou, Avil, Ebi3, Ets2, Gask1b, Trp73, Rassf6,
Fcrl1, Pik3cg, Tnfaip3, Bcar3, Ikzf3, Prrc1, 6820431F20Rik, Espl1, Ighg3, Btbd2, Cyrib, Sars1, Vpreb3, Tnfsf8, Aaas, Sec24d, Cpox, P2rx3, Sfmbt1, Itgb1, Shmt2, Champ1, Prag1, Xkr5, Foxp1,
Bcat1, Adgra2, Med30, 3425401B19Rik, Racgap1, Sec14l1, Reep6, Asap1, Fnta, Ethe1, Vdac3, Lgmn, Bach2, Grap2, Rars2, Eif4ebp1, Batf3, Hhat, Syngr1, Gars1, Eif3e, Dzip3, S1pr2, Ncan, Nrxn2,
Nek7, Gsr, Dcaf12, Chchd10, Trp53inp1, Igf1r, Lima1, Anxa4, Klhl7, Herpud1, Tti2, Parm1, Pinlyp, Ank, Gpt2, Lars1, C3, Eef2kmt, Gnb3, Sesn2, Slc1a4, Ctnna1, Saraf, Iah1, Psat1,
Leprotl1, Ctsd, Arl14ep, Sft2d2, Pck2, Stxbp2, Ero1a, Cd200r2, Cars1, Slc45a3, Pcbp2, Olfml3, Ass1, Clic4, Rnf213, Iars1, Gramd2b, Xab2, Gnat3, Prr13, Trib2, Mtss1, Serinc5, Pigz, Atf5,
Adm, Lcp2, Nars1, Shcbp1, BC064078, Timm44, Parp1, Oxr1, Dab2ip, Mrpl13, Sord, Palm, Etl4, Il6ra, Rad21, Xrcc1, Erlin2, Vegfa, Pde2a, Suco, Lamp1, Eif3h, Wipf3, Fgd6, Cd300a,
Prkar2b, Ccdc50, Fbxo6, Atp2a3, Cxcr4, Itm2b, Ogdhl, Pou2f3, Atf4, Pfkp, Cyria, Septin8, Chac1, Cbx4, Fxyd5, Ebag9, Irf4, Myo1d, Calcoco1, Tmem98, Eeig2, Arhgef2, Dusp10, Psph, Cnot12,
Rere, Pycr1, Slc38a1, Pgm2, Sqstm1, Niban1, Tmbim6, Rpl22l1, Cyp4f18, Pdzd2, Tmcc3, Nr5a2, Reep5, Phgdh, Dnm3, Mthfd1l, H1f0, Sel1l, Ms4a6c, Tnfsf15, Hax1, Slc6a9, Slc7a5, Cth, Me1

Down-regulated or lower (250):
Abca1, Ablim1, Acap1, Acsl1, Acsl6, Actg1, Adam19, Adamts7, Ahcyl2, Ahsa2, Aicda, Aldh3b1, Apoe, App, Aprt, Arhgap4, Arhgap5, Asb2, Atp5po, B4galnt1, Bcl2l11, Bhlhe40, Blk, Bmyc, Bop1,
Bysl, C1galt1, Capn2, Card11, Carmil2, Ccl4, Cct8, Cd109, Cd19, Cd72, Cd82, Cd93, Cdc14a, Ceacam1, Cenps, Chst10, Clec2i, Clip2, Cnn2, Cnn3, Colq, Commd1, Cst7, Ctnnbl1, Ctu2,
Cyb561a3, Cytip, Ddx54, Dkk3, Dnah6, Dnase1l3, Dock8, Dpp7, Dusp2, Ehbp1l1, Ehd3, Emp1, Fabp5, Fcgr2b, Fcrla, Fgd2, Fh1, Flnb, Fmnl2, Ftsj3, Gart, Gem, Gja1, Gmds, Gpd2,
Gpr174, Gpr183, Gpr34, Gramd1b, Grwd1, Gsn, Gvin4, Herc1, Hhex, Hic1, Hivep3, Hmgcr, Hmgn3, Cpd, Hvcn1, Idi1, Ifngr2, Ifrd2, Igf2r, Il2rb, Il5ra, Il9r, Inf2, Irf8, Ivns1abp,
Jak2, Jchain, Jdp2, Kcnc3, Kdm1b, Kdm5b, Kdm5c, Klhdc2, Kmo, Ksr1, Lbh, Lck, Lgals1, Lime1, Lipg, Lmo7, Lnx2, Lsp1, Ly6a, Ly6d, Ly6e, Lyl1, Lynx1, M6pr, Man2a2,
Marcks, Marcksl1, Mdn1, Med22, Mob3a, Morc3, Mpeg1, Mrps6, Msi1, mt-Atp6, mt-Co1, mt-Cytb, mt-Nd1, mt-Nd2, mt-Nd4, mt-Nd4l, mt-Nd5, mt-Nd6, Myo1f, Myo1g, Myo7a, Myof, Nab1, Nab2, Ncf1,
Nckap1, Nedd4, Nfat5, Nrgn, Nsmaf, Optn, Pappa2, Paxbp1, Pdcd1, Pecam1, Phlpp2, Pik3r5, Pik3r6, Pip4k2a, Pip5k1c, Plau, Pld4, Plekhm2, Pou2af1, Ppa1, Ppfia2, Ppm1m, Prickle1, Prr5, Cap1,
Pstpip2, Ptgir, Ptk2b, Ptpn12, Ptpn6, Ptprj, Pygm, Qng1, R3hcc1, Rab30, Rai14, Rasal1, Rasal3, Rbpj, Rhox2h, Rhox5, Rock1, Rps6ka1, Runx3, Samd9l, Sash1, Sema4d, Serpinb1a, Serpinb6a, Serpinb6b,
Serpinf1, Sgk3, Sh2d2a, Shb, Sidt2, Sirt2, Slamf6, Slc25a12, Slc44a2, Slc5a9, Lat2, Smim3, Son, Spata6, Spta1, Srgap3, Srgn, St6gal1, St8sia4, Stap1, Stk17b, Syngr2, Tbc1d4, Tespa1, Tg,
Thap12, Tjp3, Tmed8, Tmeff1, Tmem163, Tmem50b, Tnf, Tnfrsf13c, Tnfrsf1b, Lcp1, Tra2a, Txnrd1, Uchl3, Ugdh, Urb1, Usp16, Uvrag, Vim, Wdr1, Wfikkn2, Wipf1, Wnt10a, Zc3h12c, Zswim6, Zswim8

Set: Looping N-Terminal Domain-Dependent Retention GSE137216 1
Study: GSE137216
